meglumine
Homo sapiens, DSigDB

Evidence: expression signature from Connectivity Map microarrays

Down in PC3 cells (31):
ACSL1 ANKRD12 COX5B EEF1D EEF1E1 ENO1 FAM131A HMOX1 HSP90B1 IER3IP1 IK ISL1 MARCKS NBEA NPEPPS NUCKS1 NUDT4 OPA1 PER2 PGK1 PIP5K1A PRRC2C PTER RGL1 RPL14
TFG TMCO6 TWF1 VAMP1 ZNF264 ZNF652

Up in PC3 cells (18):
ANP32A, BCL2L1, CALR, CANX, COL6A1, DDX3X, DMP1, FKBP1A, GRM8, HMGA1, KCND3, NUCB1, PHLDA1, PXN, SSX1, TLN1, TMED2, YWHAE
